# CPC006 THP1 6H-l-690,488-10.0

Organism: Homo sapiens
Source: Enrichr library LINCS L1000 Chem Pert
Set type: genes differentially expressed after treatment with a drug or compound
Resource: https://clue.io/

Up-regulated or higher (86):
- AASS (aminoadipate-semialdehyde synthase)
- ABR (ABR activator of RhoGEF and GTPase)
- ADCY2 (adenylate cyclase 2)
- ADH5 (alcohol dehydrogenase 5 (class III), chi polypeptide)
- ANGPT2 (angiopoietin 2)
- APBA1 (amyloid beta precursor protein binding family A member 1)
- APOOL (apolipoprotein O like)
- ARFGAP1 (ARF GTPase activating protein 1)
- ARHGAP19 (Rho GTPase activating protein 19)
- ARIH1 (ariadne RBR E3 ubiquitin protein ligase 1)
- ATP6V0A1 (ATPase H+ transporting V0 subunit a1)
- BCKDHB (branched chain keto acid dehydrogenase E1 subunit beta)
- BIRC2 (baculoviral IAP repeat containing 2)
- BMP10 (bone morphogenetic protein 10)
- BRD3OS (BRD3 opposite strand)
- BZW1 (basic leucine zipper and W2 domains 1)
- C1orf35 (chromosome 1 open reading frame 35)
- C5 (complement C5)
- CCND2 (cyclin D2)
- CEP76 (centrosomal protein 76)
- CLIP1 (CAP-Gly domain containing linker protein 1)
- COMMD8 (COMM domain containing 8)
- CRK (CRK proto-oncogene, adaptor protein)
- CYP51A1 (cytochrome P450 family 51 subfamily A member 1)
- DKFZP434A062 (uncharacterized LOC26102)
- DTWD1 (DTW motif tRNA-uridine aminocarboxypropyltransferase 1)
- ERBB2 (erb-b2 receptor tyrosine kinase 2)
- EXOSC4 (exosome component 4)
- EXT1 (exostosin glycosyltransferase 1)
- GABBR2 (gamma-aminobutyric acid type B receptor subunit 2)
- GATA2 (GATA binding protein 2)
- GRN (granulin precursor)
- GTF2H3 (general transcription factor IIH subunit 3)
- H2BC8 (H2B clustered histone 8)
- HUNK (hormonally up-regulated Neu-associated kinase)
- HUS1 (HUS1 checkpoint clamp component)
- IFT122 (intraflagellar transport 122)
- IGHM (immunoglobulin heavy constant mu)
- INTS9 (integrator complex subunit 9)
- IPPK (inositol-pentakisphosphate 2-kinase)
- ITGA2 (integrin subunit alpha 2)
- ITGB1BP1 (integrin subunit beta 1 binding protein 1)
- ITPR1 (inositol 1,4,5-trisphosphate receptor type 1)
- JAG2 (jagged canonical Notch ligand 2)
- JMJD7 (jumonji domain containing 7)
- KCNMA1 (potassium calcium-activated channel subfamily M alpha 1)
- KDM6A (lysine demethylase 6A)
- KLHL26 (kelch like family member 26)
- KLHL27 (kelch like family member 27)
- LDAH (lipid droplet associated hydrolase)
- MARS1 (methionyl-tRNA synthetase 1)
- MLEC (malectin)
- MPZL1 (myelin protein zero like 1)
- NCK1 (NCK adaptor protein 1)
- NKAPD1 (NKAP domain containing 1)
- NOSIP (nitric oxide synthase interacting protein)
- NPEPL1 (aminopeptidase like 1)
- NPHP4 (nephrocystin 4)
- NR0B2 (nuclear receptor subfamily 0 group B member 2)
- NRG1 (neuregulin 1)
- OLFML2B (olfactomedin like 2B)
- OR2J3 (olfactory receptor family 2 subfamily J member 3)
- PATJ (PATJ crumbs cell polarity complex component)
- PGAM1 (phosphoglycerate mutase 1)
- PKP3 (plakophilin 3)
- PLA2G2E (phospholipase A2 group IIE)
- PLPBP (pyridoxal phosphate binding protein)
- POLR2I (RNA polymerase II subunit I)
- PPP2R5A (protein phosphatase 2 regulatory subunit B'alpha)
- PTPRC (protein tyrosine phosphatase receptor type C)
- REEP4 (receptor accessory protein 4)
- RELB (RELB proto-oncogene, NF-kB subunit)
- RPA1 (replication protein A1)
- RREB1 (ras responsive element binding protein 1)
- TAF4 (TATA-box binding protein associated factor 4)
- TAF6 (TATA-box binding protein associated factor 6)
- TBC1D1 (TBC1 domain family member 1)
- TBC1D9B (TBC1 domain family member 9B)
- TFPI (tissue factor pathway inhibitor)
- TLCD3A (TLC domain containing 3A)
- TXNRD1 (thioredoxin reductase 1)
- USP15 (ubiquitin specific peptidase 15)
- VAMP2 (vesicle associated membrane protein 2)
- XK (X-linked Kx blood group antigen, Kell and VPS13A binding protein)
- XPNPEP2 (X-prolyl aminopeptidase 2)
- YME1L1 (YME1 like 1 ATPase)

Down-regulated or lower (48):
- ABI2 (abl interactor 2)
- ACTL8 (actin like 8)
- ACYP2 (acylphosphatase 2)
- AGRN (agrin)
- ASAP3 (ArfGAP with SH3 domain, ankyrin repeat and PH domain 3)
- ATP2B2 (ATPase plasma membrane Ca2+ transporting 2)
- ATXN7L1 (ataxin 7 like 1)
- AVEN (apoptosis and caspase activation inhibitor)
- BCAT1 (branched chain amino acid transaminase 1)
- BLOC1S1 (biogenesis of lysosomal organelles complex 1 subunit 1)
- CALM3 (calmodulin 3)
- CCN2 (cellular communication network factor 2)
- CDC42 (cell division cycle 42)
- CDKN1A (cyclin dependent kinase inhibitor 1A)
- CEP85 (centrosomal protein 85)
- CIB2 (calcium and integrin binding family member 2)
- CPNE6 (copine 6)
- CYFIP2 (cytoplasmic FMR1 interacting protein 2)
- DAXX (death domain associated protein)
- DOK2 (docking protein 2)
- ERBB3 (erb-b2 receptor tyrosine kinase 3)
- GAPDH (glyceraldehyde-3-phosphate dehydrogenase)
- HDAC4 (histone deacetylase 4)
- HESX1 (HESX homeobox 1)
- IFNA2 (interferon alpha 2)
- ITGB5 (integrin subunit beta 5)
- KDSR (3-ketodihydrosphingosine reductase)
- METRN (meteorin, glial cell differentiation regulator)
- MMP2 (matrix metallopeptidase 2)
- MYL9 (myosin light chain 9)
- PGRMC1 (progesterone receptor membrane component 1)
- PPIG (peptidylprolyl isomerase G)
- RMC1 (regulator of MON1-CCZ1)
- RPN1 (ribophorin I)
- SCP2 (sterol carrier protein 2)
- SEC61A2 (SEC61 translocon subunit alpha 2)
- SLITRK2 (SLIT and NTRK like family member 2)
- SMNDC1 (survival motor neuron domain containing 1)
- SNTB2 (syntrophin beta 2)
- TFDP1 (transcription factor Dp-1)
- TNFRSF4 (TNF receptor superfamily member 4)
- ZNF783 (zinc finger protein 783)
- ZNF787 (zinc finger protein 787)
- ZNF79 (zinc finger protein 79)
- ZNF862 (zinc finger protein 862)
- ZNHIT2 (zinc finger HIT-type containing 2)
- ZNHIT3 (zinc finger HIT-type containing 3)
- ZNHIT6 (zinc finger HIT-type containing 6)
